Gene set: VPS45
Species: Homo sapiens
Database: Harmonizome dataset CM4AI KOLF21J CRISPRi Gene Perturbation Atlas
Description: vacuolar protein sorting 45 homolog (S. cerevisiae). Vesicle mediated protein sorting plays an important role in segregation of intracellular molecules into distinct organelles. Genetic studies in yeast have identified more than 40 vacuolar protein sorting (VPS) genes involved in vesicle transport to vacuoles. This gene is a member of the Sec1 domain family, and shows a high degree of sequence similarity to mouse, rat and yeast Vps45. The exact function of this gene is not known, but its high expression in peripheral blood mononuclear cells suggests a role in trafficking proteins, including inflammatory mediators. Multiple alternatively spliced transcript variants have been found for this gene. [provided by RefSeq, Jul 2013] (NCBI Entrez Gene Database, 11311)
Set type: gene perturbation
Association: gene-gene perturbation associations by differential expression of gene A following perturbation of gene B
Measurement: gene expression by RNA-seq

Increased expression (331):
INHBC DCAF4L1 ECSCR C11orf52 HYAL1 SYNPO2L NOD2 ZBTB48 FRMD1 PROB1 GHRL CMYA5 DDR2 PTH2 LYVE1 MUC6 ADRB2 PGAM4 CD96 GRHL1 BTN3A3 KDELR1 CHADL MAP3K7CL PROKR1
SIGLECL1 NPPB ALOX12 IGFL4 SEZ6 NANOS1 CX3CL1 FAM90A1 GRIA1 GALR3 ATG4A FAM110D ITIH2 PRDM1 SPAG6 NDUFB6 PLA2G10 NKD2 SMCO2 TPH1 RBP5 STAG2 EPSTI1 TAS2R19 CYP26A1
CRYGB PGAP3 C16orf89 ASMT ZNF555 CACNB3 FSCN3 PRLR RGPD4 RGPD1 EHBP1L1 DPPA3 PON1 IDUA SPINK14 ZFP36 ABCC3 CPNE8-AS1 AHNAK2 LEAP2 LMNTD2 PAPOLB SNAPIN PROC ZNF446
LOC107985101 F5 RPS27A FAM107A GDF5 C3 RBM46 ADGRG3 HBG2 TNFRSF11B C17orf114 PVALEF PABIR3 H4C9 CFAP91 DEFB131B PIERCE2 POU2AF3 MARCHF10 MATCAP2 CCN5 H2BC21 NAA80 ALDOB GTSF1
UTS2 TNFSF13B RPS13 PCDHA6 SLC35D3 CAPN11 ACOT9 ACTL8 ZNF436 ACTRT3 TAS2R30 FPR3 TBX22 COL19A1 GJA4 NXPE3 TNFRSF1B NR1I2 CLDN20 MYOT PRR15 SEMA3D CFAP43 FAS PRRT3
RUNX3 BMI1 RPL15 KCNAB1 TACSTD2 CXCL16 OR2AT4 LDHD ZNF823 DUSP28 DPEP3 TF CTXN2 MSR1 DKKL1 FSHR OPRK1 NLRC3 KLK5 RNF207 PRPH2 KANK4 MOG NAP1L5 RGS4
TMEM31 HSPB9 HSF4 PRSS38 CEACAM16 SPATA32 GABRB1 LCNL1 LYG2 KLF9 LMOD1 ADAM8 FBP1 OSCAR PCDHGA5 SLC47A2 DRD4 FAM209B TRIM54 P2RY13 CCDC183 SFRP4 DLL1 DPRX S100Z
HSPA13 KLK13 ANKRD65 EME1 SCML1 ZCCHC18 GABRR2 MAP1A PPP1R37 ABI3 PCDHAC1 LAMP5 ZPBP ANXA8 MB WBP2NL CDC42EP5 ZNF536 IL10RA SMPD3 ZNF829 PCSK4 ASAH2 IFNK RHAG
DNAJB6 EVI2B VTCN1 TMEM213 UPK1A TULP2 GPR150 SGMS2 N4BP2L1 ANKRD35 ANKRD37 PFN4 ITGAD PLGLB1 FUT3 ARMCX6 CCDC178 HLA-G SLC30A10 LAG3 TIMP4 TXK PLA2G2C ITIH5 MAT2B
ZNF776 GLB1 TATDN2 C2orf15 WDR47 ZNF672 PLAC9 RPL17 APEH IRAK1 MAGI3 INSC H3C11 ZNF614 ARHGEF11 LAMTOR5 TMSB4X CHMP4C GNA13 PIK3R3 RPA3 CFAP69 HSD17B7 CASC3 GTF3C6
ATP5MK CREB5 RPS3A ACOX1 KIAA0825 EIF2B5 GNAI2 PEX13 TEC CHMP2B BRIX1 UCKL1 PPP4R4 CSRP2 TMED9 RAD18 EEF2K CYP51A1 ARF4 ZNF581 GRM7 PPP1R15A CHUK RPLP1 FAM117B
PSMB5 DNPH1 ECHDC1 TJAP1 CAV1 PTGES3 UBE2T LEFTY2 ADAMTS13 PLAAT3 CEP44 VPS35L RACK1 COL4A4 CRPPA CIPC RGL2 FHIP2B ATP8B2 PSMB4 RAD51 DHRS7B MRPL30 CNR1 MAP6D1
IL31RA CBARP FAM228A GALC KRT8 JUN GAS1 SLC46A1 AMBRA1 TSPAN32 EBF2 ARHGAP33 CBFA2T3 CPA6 ZNF501 MTSS1 RGPD8 ZNF488 RPL13 RPL29 UBA1 STRAP ETV1 GOLGA8B ALKBH7
SCML2 GLB1L ETFBKMT KLK8 NINJ2 AKAP6

Decreased expression (174):
MRGPRF, TAFA2, GPATCH11, PRNP, KCNH8, USHBP1, RBBP9, IZUMO2, POU3F1, ZDHHC23, ZNF140, TMED1, CHIC2, TGFBR3, TOMM40, MT2A, YJU2B, FKBP15, MMP16, NIN, SNX16, RNF144B, GRIP2, SLC22A5, MGAT3,
ZSWIM3, CACFD1, SLC35A1, PLEKHG1, ORAI2, TSR1, TCEAL9, RABEP2, SLIT2, GULP1, ZNF850, ZC4H2, OCRL, SMIM11, SACK1D, INO80E, COMMD2, MKNK1, MYRIP, TTPA, TMEM238, LENG9, LOC102723564, PKHD1, PITPNM3,
RASSF5, HBEGF, TPRA1, FLACC1, EXOC8, ZFTRAF1, TMEM74, ZCWPW2, PDLIM4, NDST3, ABHD16A, ZNF816, CCDC63, BCS1L, VWA5B1, IL17RC, ALDH4A1, ABCC8, HDHD3, NFKBIL1, PTGER2, ZNF696, BTBD18, KANK3, ARHGAP40,
FAM163B, PDE2A, NUTM2G, LOC730098, UBXN11, ACSM3, TSPAN18, MOK, MYLK3, PAH, MGAT5B, NAIF1, UPK1B, GEM, TFCP2L1, ZNF619, ZNF391, ZNF304, MRI1, FNDC5, RARB, NPHS1, MAPK8IP2, IGHMBP2, ITPRIPL1,
NUSAP1, VIPAS39, USP40, GCH1, SPIRE2, CNIH3, ABCC4, LLPH, SRC, NAB2, CAPS2, SUGCT, ROBO2, CASD1, PIGQ, MINDY3, TMEM214, GLT8D2, BTAF1, LHPP, PMS1, TNFRSF11A, TBL1X, FBXL7, NXT2,
SPP1, PLEC, PCM1, HCFC1, PON2, PTDSS1, PPP1R2, TMEM120A, CDC14A, DDX6, ZNF71, SUV39H2, AGAP1, TBC1D24, CLGN, PHF7, ZNF568, UNC45A, E2F6, ANKIB1, SLC16A7, SSTR2, LMTK1, GPR155, MIDEAS,
SLC26A8, GRAMD1C, BCLAF1, SOX3, ZNF18, ANGPT2, DGKI, RELL1, ZDHHC18, SLC36A1, FREM1, OSBPL1A, MAPK1, COMT, MIER3, KIAA0232, LARS1, TOX3, TMEM14B, GAREM1, GBA2, COL23A1, FOCAD, COL4A2
